Organism: Homo sapiens
Source: DSigDB
Evidence: expression signature from Connectivity Map microarrays

Down in PC3 cells (1):
RAB2A

Compound: zomepirac
